Edoxaban (tosylate monohydrate)_C-33 A
Homo sapiens, Harmonizome dataset Tahoe Therapeutics Tahoe 100M Perturbation Atlas

Edoxaban (tosylate monohydrate) perturbation in C-33 A cell line (Tahoe Therapeutics)

Set type: drug perturbation
Association: gene-drug perturbation associations by differential expression of gene following drug perturbation
Measurement: gene expression by RNA-seq

Increased expression (100):
TENM3, NEBL, GBE1, SLIT2, FMNL2, NR5A2, SCD, RAD51B, GJA1, NPAS3, CTNNA3, HNRNPA2B1, HNRNPR, RPL41, HILPDA, SLF1, ALDH7A1, ERBB4, EFNA5, HNRNPA1, RPL4, RPL3, DENND1A, HHIP, FAT1,
MDN1, XPOT, DIDO1, WDR43, HNRNPH1, LRRC1, TTC28, ZFP64, SNCA, PYGL, ARB2A, NGLY1, OGT, EIF4B, BLTP2, ZNF160, CCNY, ACACA, OSBPL10, ATP11A, GRID2, TBC1D32, SNRNP70, AKT3, CSE1L,
VEGFC, RABGGTB, HNRNPM, DST, TMEM117, DDX3X, AFG1L, ZNF84, GALNTL6, KCNH7, EIF3E, DOT1L, ZNF121, DMTF1, RAP1B, UCK2, MTA3, RPS6KB1, SRSF7, ZNF12, NFE2L1, MGAT5, MYBBP1A, APP, TMEM178B,
PPP2R2A, EIF3B, SMAD2, ATXN2L, NARS1, CPSF6, ACIN1, TARDBP, CHD3, AOPEP, OSTM1, DCTN1, CASK, MANBA, YEATS2, HIF1A, MKRN3, AGO1, SRSF1, MYO19, GLMN, ZNF24, TXNL1, SREBF1, RAD23B

Decreased expression (100):
GAPDH HSP90AA1 RPS6 COL5A2 JMJD1C ERO1A PABPC1 VCL PTMA NR4A3 STAT1 DSCAM TOP2A BMPR2 ARIH1 ACTG1 RPLP1 GNAS RPL11 RPS2 RPL28 ASH1L NUCKS1 SEMA3D KMT2C
CELF2 KMT2E EGR1 FBXO11 RTN4 P4HA1 SEPTIN7 NBEAL1 TTC3 CCDC88A CENPF ARID2 SETD5 ELF2 BRD2 HSP90B1 NFAT5 B2M IFI6 PCM1 RPS21 ZSWIM6 SYAP1 ARID4B NCOR1
ANKRD12 GOLGA4 VPS13B PCNX4 RPS8 RPL7 TMSB10 UBR5 FTL MKI67 NALF1 SOX5 HMGA1 KTN1 OGA DNAJA1 RBPJ POLR2A VDAC1 RPL32 HELZ RPS15 VMP1 TUBB4B ROCK1
CADM2 PDE8A LDHA SNX3 CABIN1 JARID2 KDM5B PDIA3 TM9SF3 RPL23 XPO1 CEP350 RPS25 RPS24 MIS18BP1 DNAJC1 NUFIP2 RPS5 RAB7A MYO9A ANKHD1 TAOK1 BRAF RBM39 GLG1
